ESRRB
Homo sapiens, Harmonizome dataset CM4AI KOLF21J CRISPRi Gene Perturbation Atlas

estrogen-related receptor beta. This gene encodes a protein with similarity to the estrogen receptor. Its function is unknown; however, a similar protein in mouse plays an essential role in placental development. [provided by RefSeq, Jul 2008] (NCBI Entrez Gene Database, 2103)

Set type: gene perturbation
Association: gene-gene perturbation associations by differential expression of gene A following perturbation of gene B
Measurement: gene expression by RNA-seq

Increased expression (281):
AQP7, F7, IGFBP7, APOL1, SPATA22, LRRIQ4, TSKS, ITGB2, PLCL1, TRAM1L1, TRPV3, EPHB3, CARNS1, HNF4A, LTBP2, TRIM60, ARHGAP36, ABTB1, TMIGD3, APOC2, SLC16A11, TLR2, CD200R1, TRPC5OS, SPMIP3,
NPM2, RIIAD1, FAM161B, CFAP126, BTNL9, CATSPERT, ADAP1, AANAT, YPEL4, LHX6, GDNF, MSC, TNIP3, SPAG6, SLC15A5, WT1, SH2D7, SLC5A8, CHRND, SERPINA10, PTX3, NPIPB9, CX3CL1, PCDHB6, UBA7,
RRAD, OR10A2, HGF, SCNN1G, SHCBP1L, KCNE2, VCX, KRT78, HES2, SLC39A12, BMP3, CAPS, MMP28, ATOH8, GLRA3, PDE7B, SPHK1, SLC39A4, GPR26, C19orf38, LVRN, LOC105378220, TRPV5, SP6, PTGER3,
LCN12, TAS2R10, LOC124900192, FMOD, ANO3, IQCF3, PROC, MYL10, RASD1, OR52E4, ARMCX5-GPRASP2, PRG4, GPR83, ZAR1L, ARHGAP15, HTRA4, SPI1, ACKR5, SPMIP1, GARIN6, TEKTIP1, CCDC190, CBLIF, TMEM275, GIPC3,
PCDHGA9, SAPCD1, MCHR1, AVPR1B, SAA4, SASH3, GABRB2, LOC124909439, IZUMO4, NDRG1, TPBGL, HLF, UPK3A, CD96, CSRP3, TNFRSF13B, PARP3, DNAJC5G, TLE6, DSG1, ATP2B3, CDKN2A, CCR9, TCF23, SLC45A2,
AWAT1, ADGRG1, CXCL14, ANXA13, FCER2, CLIP4, GAPDHS, SLC6A2, ZNF804B, NACA2, WFDC9, OLFML1, CALHM2, CALHM3, SLC6A17, SLC52A1, CPA2, TAF7L, TRIM50, C2CD4A, WFDC1, CDHR4, PCDHGA2, ITGBL1, TMEM132D,
SLC14A1, EDN3, CERS3, CST7, ADGRA1, RESP18, CTAGE4, ANKRD65, CRHR1, ISL2, IL11, SEL1L2, MYLK2, ORM2, NYX, EFCAB12, SERPINB4, CNGB1, TTC22, SMPD3, ZNF835, PSG9, SLC38A3, CDH17, KISS1,
C8orf89, KLK15, FBXO47, BCL2L15, SLC36A3, PTPN20, CTXN2, SPEF1, ACSBG2, STRC, PCDHGB2, MAGEA9B, FIGLA, DNAJB7, SLITRK1, PRSS54, PRAP1, ZNF648, DMTN, SLITRK6, CSF3R, C9orf57, FLNC, ADGRF4, CHRM4,
VCAM1, CIB3, TMPRSS12, SGCG, GALNT15, APOF, RNASEL, BPIFC, ANXA1, NFE2, CD226, MBOAT4, STAB1, ITPKA, CMTM2, KBTBD11, TAC1, ITLN2, NMI, PCP4, IGSF11, ZNF606, SUDS3, PITHD1, VCP,
A4GALT, HRC, CHRNA4, DNAI1, C19orf85, AOAH, MEOX2, VWF, ACOX1, POLK, MTERF4, ITPK1, KPNA6, CAPG, HESX1, CADM2, PPP1R13L, TMEM74B, CRTC2, PVR, TAF15, C6orf132, CTSB, PPEF1, SLC22A14,
LMBR1, KMO, PNPLA1, ZNF33A, CRYBA1, ME1, DST, RRAS, TTC38, FAT2, SPOCK2, PHTF1, RGMB, LRRC14, RBM19, MAT1A, NINJ2, MPI, MYH10, BRD9, THOC2, FEZ1, MGRN1, USP22, MTBP,
SLC39A11, P3H2, ARHGAP12, TOPBP1, LAT, KIN

Decreased expression (142):
MYO1H, H3C4, MAPT, CCDC73, INPP4B, B9D2, CASS4, G0S2, CCDC63, VSTM2A, ECEL1, CCL27, CCL25, CD1D, FBLN5, NTSR1, ARRDC2, EIF3CL, GGN, PARP15, IRX3, SPN, ABCA13, FAM216B, SYCE3,
PPP1R3A, CD7, CFAP141, TENT5C, CCN3, FYB2, ILDR2, GIPR, PCDHA11, SPEGNB, TLR5, RAB44, IDO2, ENTPD3, STAR, FAM3D, SCRG1, NRK, FLRT1, DUSP2, CEP19, SOS1, CD58, UTP18, AQP11,
DDB1, TXK, TRPC5, TUT4, ARPC4, SAE1, VEZF1, OTUD5, CHMP2A, DSC3, ARSG, RFXANK, CWF19L1, IVD, PLEKHF2, PLXNA2, SYTL2, CRYBG3, SLC5A12, POC1A, LRTM1, PDE6G, MTAP, EID3, KCNK10,
DHRS1, NF2, FAM24B, TOR4A, ABCC8, ADAP2, PCDHGA10, ACTN2, HSP90B1, NPFFR2, ZNF230, IFT70A, FEZF1, SYF2, MRPL12, LIMD2, CGRRF1, COX6B1, SMIM3, GTF3A, RGS20, SWT1, ARHGAP22, RGMA, SNX16,
STARD13, MRPL9, DDHD1, CSNK1D, NBDY, SET, CKAP4, TMEM154, SEPTIN5, RPS6KL1, CHDH, SRM, MNT, APCDD1, RPL29, EEF1AKMT4, SLC24A2, TEX15, NFIC, TLCD4, KLK13, C1RL, ADCY2, ATP12A, ALDH1A3,
GALNT16, MAGED2, SH2D5, THOC3, BOLA2B, RAB40B, ZCWPW2, MCRIP2, CBR4, MPLKIP, MT1H, SLC38A5, XNDC1N, C12orf56, HMGB1, ADCY3, ZNF443
